Organism: Homo sapiens
Source: Enrichr library LINCS L1000 Chem Pert Consensus Sigs
Set type: genes differentially expressed after treatment with a drug or compound
Resource: https://maayanlab.cloud/sigcom-lincs/#/Download

Up-regulated or higher (246):
ACTL6A, ADGRL2, ADIRF, AKAP7, ANPEP, APOBEC3C, ARMCX2, ARNT2, AURKB, BAALC, BASP1, BCAT1, BCHE, BHLHE41, BMI1, BNC2, BPHL, BTG3, C2CD2, CANT1, CAPN2, CASP10, CASP2, CAST, CCDC86,
CCND2, CCT2, CCT6A, CD34, CD38, CD46, CD9, CDC6, CEACAM5, CENPN, CETN3, CHL1, CLDND1, CLEC5A, CLIC5, CLTC, CNIH3, COL1A2, COL3A1, COMMD3, CP, CSGALNACT1, CXADR, CXCL3, CXCL8,
CYC1, CYP4B1, DCPH1, DENND1B, DEPTOR, DHX40, DIP2C, DMD, DPP4, DPYSL3, DSC1, DSTN, DUSP12, EEF1E1, EHD3, EIF1AY, EIF5, EIF5A, ELF3, ELP1, ERAP1, ESR1, ETV1, EYA2, F2RL1,
FABP6, FAIM, FASTKD3, FERMT1, FHOD3, FLG, FLOT1, GAREM1, GINS1, GINS4, GJA1, GLO1, GPD1L, GPM6B, GSDMB, GTPBP8, GZMB, HEPH, HMGN4, HSPA14, ICAM1, IDH3A, IFNAR1, IFT57, IGF1,
IL1R1, IL33, ILF2, IMPACT, ISOC1, KDM5D, KIF5B, KIT, KRAS, KRCC1, KRT13, KRT15, KRT20, LAPTM4B, LGR4, LGR5, LGSN, LPAR6, MAD2L1, MAGEA3, MAGEA6, MAP4K3, MATN2, MCM10, MCM3,
MDFIC, ME2, MECOM, MLPH, MMP12, MNAT1, MNS1, MOK, MRPL19, MRPS2, MRS2, MRTO4, MSMB, MUC16, MUC2, MYCN, NBPF10, NDNF, NEFH, NELL2, NIPSNAP2, NMT2, NOTCH2, NR4A2, NREP,
NTS, OIP5, OLFM4, ORC1, P3H2, PAEP, PAK1IP1, PARPBP, PBK, PCNA, PDGFRA, PGAP1, PHYH, PLA2G2A, PLA2G4A, POLE2, POLR3G, PRKCA, PROS1, PRP4K, PRTN3, PSCA, PSIP1, PSMD12, PSPH,
PTGDR, PTGER2, PTGER4, PTPRZ1, PTX3, PUF60, RARRES1, RLN1, RNF125, RPP38, RRM2, RRP15, SCUBE2, SEMA4C, SEMA6A, SEPHS1, SERPINB3, SFPQ, SI, SLC14A1, SLC22A3, SLC26A2, SLC2A5, SLC34A2, SLC35D1,
SLC39A6, SNRPB, SOCS6, SOD1, SORL1, SPON1, SRSF1, SSPN, SSR1, STAR, TDP2, TFB2M, TFF1, TM4SF20, TMEM100, TMEM158, TMEM35A, TMPRSS2, TNFSF15, TOX3, TPM2, TPPP3, TRAPPC3, TRDMT1, TRH,
TRIP13, TRMT61B, TSPAN12, TSPAN6, TSPAN8, TXNDC15, TXNDC9, U2AF1, UBA5, VPS28, WWTR1, XCL1, XK, YME1L1, ZEB1, ZNF124, ZNF264, ZNF432, ZNF551, ZNF586, ZNF587

Down-regulated or lower (245):
LAMP3, KRT23, HMG20B, STK10, ELN, CA2, KLHL2, AREG, GPC3, COL4A2, ARHGAP29, IGF2BP3, GOT1, UQCR11, VCL, CRABP1, NTRK2, TIMP1, ISG15, MMD, ATP8A1, ZBTB18, TSPAN7, DNAJC12, PIP4K2C,
SLC7A7, ATP6V1D, CTSG, STARD13, TBC1D1, IFIT1, LPL, EEIG1, KLF9, TBC1D9, SRC, FOXO4, DGKD, PNMA2, VAT1, JUND, MGLL, HHEX, ADARB1, GDF15, TNIP1, DAAM2, GAS7, THBS2, CD36,
STXBP2, ANXA3, APOD, CXCL14, COL9A3, RCAN1, BMP4, LCK, TLE4, PPP1R1A, DSP, CHI3L2, TLR4, HOOK2, LGALS1, NUPR1, TSC22D2, HSPB8, MKNK2, PRKCZ, DUSP1, MYO1B, HERC5, RASGRP3, LYST,
FUCA1, SERPINA3, KRT6B, RRAGD, CDC34, PINK1, ECM1, FAM162A, TGFBR2, CXCL10, PDCD4, DNAJA3, CDC25B, GOLGA8A, MT2A, CCL19, CXCL9, CYP27B1, FOS, GSTM3, ADM, SC5D, IFITM3, SORBS3, FXYD2,
ACP5, TMEM131L, PDK4, COL4A5, ALB, PBX3, ATP5F1E, LRIF1, MGP, GPRC5A, MSMO1, PLIN1, RALB, ALDH1A3, FTH1, FBLN2, SPHK1, ARHGEF3, TNIK, CNPY3, POLR2I, ASPH, RIPOR2, EPCAM, IFI30,
SERPINE1, GOLGA8H, PEG3, ANKRD12, SCD, PADI2, HEG1, PDZK1IP1, SELP, HMOX1, ABAT, STC2, RAB5C, SERPINA1, IGSF3, VWF, ATP6V1H, CDKN1A, MTA1, NOS3, HMGA1, GMFG, IL17RB, GPX4, S100A7,
TPBG, FOSB, DKK1, NES, SYCP2, SELL, STMN2, KCNJ2, SAV1, HMGCS1, MFSD12, CD79A, TMEM45A, SOX9, LIPG, KMO, CXCL12, ELMO1, TGFBI, ZFP36L1, ARAP2, IRF8, SHTN1, DDIT4, IL32,
TSPAN4, SH3BP5, EEF1AKMT3, TGFA, WDTC1, PLK2, IL6ST, C3, PRSS8, SNRPG, SPEN, PLVAP, CLIC3, CCN1, ARHGAP45, ABCB6, TIMP3, UGT2B28, ATF3, ULK1, SORBS2, STOM, RBP4, CFB, RRBP1,
CKS2, TWIST1, GADD45B, KRT7, EGF, DYSF, PXMP2, SLPI, LMO2, PLXNA2, SNX10, G0S2, CHFR, S100A14, KCNJ16, MSN, RFTN1, CPE, CCNG2, DDIT3, EFHD1, TNFAIP1, CAMK2N1, VDR, MCOLN1,
P2RX5, KYNU, TLE1, LAMP5, ABLIM3, GPX3, GNAS, SFRP1, ACTN1, G6PD, BMP2, MMP7, PRKAR2B, EMCN, CAPG, STAG3, FGF13, FN1, LEF1, CLDN4

Gene set: Acamprosate
